Organism: Homo sapiens
Source: Harmonizome dataset NIBR DRUG-seq U2OS MoA Box Gene Expression Profiles
Set type: drug perturbation
Association: gene-drug perturbation associations by differential expression of gene following drug perturbation
Measurement: gene expression by RNA-seq

Increased expression (9):
MT2A, MT1E, FTH1, AIMP2, TKTL1, C12orf75, PPP3CA, BOLA3, MRPL3

Decreased expression (102):
- KRT17 (keratin 17)
- FOXP1 (forkhead box P1)
- FBXL15 (F-box and leucine rich repeat protein 15)
- MAGED1 (MAGE family member D1)
- TMSB4X (thymosin beta 4 X-linked)
- RPS28 (ribosomal protein S28)
- LAMTOR4 (late endosomal/lysosomal adaptor, MAPK and MTOR activator 4)
- DTYMK (deoxythymidylate kinase)
- WNT11 (Wnt family member 11)
- MYL6 (myosin light chain 6)
- LSM7 (LSM7 homolog, U6 small nuclear RNA and mRNA degradation associated)
- RPS3 (ribosomal protein S3)
- ATOX1 (antioxidant 1 copper chaperone)
- COX8A (cytochrome c oxidase subunit 8A)
- LGALS1 (galectin 1)
- AP2M1 (adaptor related protein complex 2 subunit mu 1)
- RPS5 (ribosomal protein S5)
- UBXN1 (UBX domain protein 1)
- KRT75 (keratin 75)
- STN1 (STN1 subunit of CST complex)
- DNAJC8 (DnaJ heat shock protein family (Hsp40) member C8)
- FES (FES proto-oncogene, tyrosine kinase)
- GSN (gelsolin)
- UBB (ubiquitin B)
- PHPT1 (phosphohistidine phosphatase 1)
- EIF6 (eukaryotic translation initiation factor 6)
- SLC22A17 (solute carrier family 22 member 17)
- C12orf57 (chromosome 12 open reading frame 57)
- COX7A2 (cytochrome c oxidase subunit 7A2)
- NCAPH2 (non-SMC condensin II complex subunit H2)
- LOC112694756 (uncharaterized LOC112694756)
- NENF (neudesin neurotrophic factor)
- AMDHD2 (amidohydrolase domain containing 2)
- CENPM (centromere protein M)
- ANAPC11 (anaphase promoting complex subunit 11)
- ECI1 (enoyl-CoA delta isomerase 1)
- TSTD1 (thiosulfate sulfurtransferase like domain containing 1)
- VPS28 (VPS28 subunit of ESCRT-I)
- JPT1 (Jupiter microtubule associated homolog 1)
- SIVA1 (SIVA1 apoptosis inducing factor)
- PDZD2 (PDZ domain containing 2)
- PSMC3IP (PSMC3 interacting protein)
- CLTA (clathrin light chain A)
- MRPL14 (mitochondrial ribosomal protein L14)
- FPGS (folylpolyglutamate synthase)
- RPS16 (ribosomal protein S16)
- UQCR11 (ubiquinol-cytochrome c reductase, complex III subunit XI)
- RABAC1 (Rab acceptor 1)
- NUDT14 (nudix hydrolase 14)
- PDXK (pyridoxal kinase)
- RPS4X (ribosomal protein S4 X-linked)
- RPS15 (ribosomal protein S15)
- UBTD1 (ubiquitin domain containing 1)
- ARF5 (ARF GTPase 5)
- SCRN2 (secernin 2)
- FIS1 (fission, mitochondrial 1)
- PRPF19 (pre-mRNA processing factor 19)
- NPDC1 (neural proliferation, differentiation and control 1)
- SSC4D (scavenger receptor cysteine rich family member with 4 domains)
- ENC1 (ectodermal-neural cortex 1)
- COMMD9 (COMM domain containing 9)
- SFTPA2 (surfactant protein A2)
- PJA1 (praja ring finger ubiquitin ligase 1)
- SAP130 (Sin3A associated protein 130)
- RPS9 (ribosomal protein S9)
- PTRHD1 (peptidyl-tRNA hydrolase domain containing 1)
- TAOK1 (TAO kinase 1)
- DHRS2 (dehydrogenase/reductase 2)
- GSDMD (gasdermin D)
- NDUFA13 (NADH:ubiquinone oxidoreductase subunit A13)
- WFDC3 (WAP four-disulfide core domain 3)
- NDUFA11 (NADH:ubiquinone oxidoreductase subunit A11)
- NEDD8 (NEDD8 ubiquitin like modifier)
- ZNHIT1 (zinc finger HIT-type containing 1)
- TNRC18 (trinucleotide repeat containing 18)
- EHBP1L1 (EH domain binding protein 1 like 1)
- TNNI3 (troponin I3, cardiac type)
- ANTKMT (adenine nucleotide translocase lysine methyltransferase)
- CCM2 (CCM2 scaffold protein)
- CENPT (centromere protein T)
- CCS (copper chaperone for superoxide dismutase)
- NDUFS7 (NADH:ubiquinone oxidoreductase core subunit S7)
- RPL8 (ribosomal protein L8)
- SCAND1 (SCAN domain containing 1)
- IDH2 (isocitrate dehydrogenase (NADP(+)) 2)
- RAB34 (RAB34, member RAS oncogene family)
- ZNF90 (zinc finger protein 90)
- ALAS1 (5'-aminolevulinate synthase 1)
- TEAD2 (TEA domain transcription factor 2)
- P3H3 (prolyl 3-hydroxylase 3)
- RPS15A (ribosomal protein S15a)
- NGDN (neuroguidin)
- TPI1 (triosephosphate isomerase 1)
- RBM23 (RNA binding motif protein 23)
- TRIP11 (thyroid hormone receptor interactor 11)
- NINJ1 (ninjurin 1)
- SLC12A7 (solute carrier family 12 member 7)
- RPS10 (ribosomal protein S10)
- ELP5 (elongator acetyltransferase complex subunit 5)
- C11orf71 (chromosome 11 open reading frame 71)
- UQCC2 (ubiquinol-cytochrome c reductase complex assembly factor 2)
- HSD17B4 (hydroxysteroid 17-beta dehydrogenase 4)

Set: AA-33-TW45_10uM
Dose=10uM, Lergotrile, Prolactin Secretion Inhibitors targeting PRL (Novartis, 6918447)
Link: https://pubchem.ncbi.nlm.nih.gov/compound/6918447
